Set: AKT1.CHEK1.GSK3B.LCK.MAPK1.MAPK11.MAPK12.MAPK14.MAPK8.PRKCA.ROCK1.RPS6KB1.SGK1 CPC016 HT29 6H:BRD-K54330070-001-07-1:10
Species: Homo sapiens
Database: KEA3, L1000FWD kinase drug targets library
Content: genes that change under drugs that target the kinase (L1000)

Genes (424):
C2CD2 FOXO4 TMX4 CEACAM6 ENC1 MFAP5 SRSF6 MCAM YRDC MYL12B GOLPH3L RPS4Y1 FAM117A SKAP2 NBPF10 BAZ1A CYP51A1 SUZ12 CPE PPIF EMP1 WSB1 ENPP1 SCGB2A2 EREG
KLF4 DNTTIP2 FGF2 PTGS2 ATF5 TFF3 KIF1B NXT1 ISG20 MAGEA3 GLIPR1 LRP4 LRRFIP1 UBE2S PALLD SPRY2 SCAF4 IFRD2 TENT5C VAMP8 ARMCX1 COX5B IGF2BP3 G0S2 ARL4A
PTGES WDTC1 PHLDA1 PRKAR2B FABP6 NT5E RGS1 SERPINB5 NUP98 KCNN4 MAP2K3 FAM20B TNS3 TPSAB1 LDHB PHACTR2 LOX S100P NKX3-1 KRT13 ADH1B VIM GEM NDUFV2 CTPS1
PSRC1 ANXA4 APOD DDX3Y SLC16A1 BTK CTDSP2 DDX10 KDELR3 HP AGT BBX SULT1A1 RXRA P2RX5 CNDP2 PTER TPSB2 GPRC5A MKRN1 GDF15 AKAP12 CSTA DPYSL2 DBP
SLC7A5 BPHL PDGFRA CLIC4 SPON1 CD24 SRPK1 CEACAM5 HLA-DPB1 MXRA5 MBP ARMCX6 BCAS3 CITED2 SLC30A1 SULT1C2 MFAP2 B4GALT3 CDKN1A DAPK1 COTL1 RRS1 KRT15 PRNP TXNIP
COCH EIF1AX STK17A CHD7 CDC42EP3 PUM3 ELK3 SNX10 KIF1A COMP WDR43 RPL37A PPRC1 VCAN DPH2 KIF20A DUSP6 PER3 MST1L SEPTIN11 MYO6 SDF2L1 MYL6B NAP1L3 SGSM2
PSMD10 SARAF RHOH ARMCX2 NUP153 FST ERG NRIP1 SPTBN1 HOXA5 POLRMT VCAM1 SLC5A6 RYR1 MRPS2 LACTB2 EIF5 NOL6 DAB2 CHI3L1 PFKL GULP1 ACTR2 FOSB SINHCAF
ZNF586 PLAU ALDH1A3 GPC4 AZGP1 MAF PLOD2 RRP8 MAFF GLUL FGL2 ANXA1 MAGEA6 NDC80 USO1 KRCC1 CCNG1 NUPR1 PTP4A3 SCARB2 TFRC STAR ELOVL4 POLR1G CCL5
SLC46A3 CLTC JCHAIN CD58 FAM3C SPRED2 CEACAM1 AKR1C3 WIPI1 ASS1 RARRES2 NR1D2 ENPP2 RBPMS COL1A1 CCDC86 RGS2 E2F2 ATP9A UCK2 C7 LIF AXL ADM GRWD1
PLBD1 H4C3 IGFBP7 PTHLH FABP5 ELN GLG1 DKC1 IMPA2 VNN1 TGFA WEE1 TMEM158 ATP6V1C1 SERPINB2 MAGEA12 DPP4 TFPI COBLL1 CCNG2 H2AC6 OAZ2 EXOC1 GSN AQP3
SRPX TST CST1 AKR1C2 MAGEB2 SORL1 CAST HMGN3 DDX21 PLAT HBEGF C1RL TTC3 CP ZYX SLC4A4 CAPZB CD200 NUAK1 CYFIP2 NPC2 SEMA6A NDUFAF4 NETO2 CBS
GYG2 COL5A1 TWIST1 ORAI3 DYNC1LI2 GLRX CLDN10 SCGB1D2 COL11A1 CADM1 CYP1B1 HPGD RAB13 MMP12 PITPNC1 BGN H1-0 HMGA1 TRPS1 NMU DUSP4 CX3CR1 ZFP36L2 TUBB2A DKK1
NR4A3 PTTG1IP CD8A ACKR3 EFNA1 KLHDC3 FOSL1 DEGS1 OBSL1 VASH1 DNAJB1 INPP1 ASPN TRIM37 PXDN TRBC1 PHLDA2 COPS7A BPTF IQGAP2 ATP5F1C PLAUR AKR1C1 CDC25A HSD17B2
TOP1 MLLT3 USP48 CSRP1 NEAT1 TOP2A TBC1D16 MYC XIST SULT1A2 ATP6V1A CXCL13 DEFA5 HERPUD1 GPM6A F13A1 NOP16 CDC42 DLGAP5 FGFR2 SFRP1 GAS1 GABPB1 CDKN1B TPR
ERBB3 NOLC1 MAGED1 IER3 RTN3 HMGCL ADORA2B TP53I3 IKZF1 SRGN BHLHE41 HBP1 NRCAM SLPI SELENOP MALL KRT81 DST ANOS1 EIF4A1 TMSB15A TXNDC9 DPEP1 PAN2 CD44
RNF167 UBE3A EMP3 WDR74 TBX3 THBS1 POSTN WDR19 GUCY1A1 EPHA2 OLFML2B SLC12A2 CYTL1 POLE3 CCND1 PDE4DIP MAP7 DUSP5 CRYBG1 RIDA DOK5 MYH10 KPNA4 KLK11 FHL2
LGALS3 RRAS2 FASN VGLL4 AMIGO2 RHCG GSPT1 COL4A6 TLR4 AGTR1 CFD CPA3 MYO5C AREG AFP COX7B EFEMP1 ALDOA HNMT LDLR ERAP2 STX1A MST1 CLEC2B
